Organism: Homo sapiens
Source: Enrichr library LINCS L1000 Chem Pert
Set type: genes differentially expressed after treatment with a drug or compound
Resource: https://clue.io/

Up-regulated or higher (104):
- VEGFA (vascular endothelial growth factor A)
- IFRD2 (interferon related developmental regulator 2)
- GNB5 (G protein subunit beta 5)
- RRAGD (Ras related GTP binding D)
- COL4A5 (collagen type IV alpha 5 chain)
- ASNS (asparagine synthetase (glutamine-hydrolyzing))
- CTBS (chitobiase)
- ASPN (asporin)
- IL2RG (interleukin 2 receptor subunit gamma)
- CXCL8 (C-X-C motif chemokine ligand 8)
- STEAP1 (STEAP family member 1)
- NPTX2 (neuronal pentraxin 2)
- H1-2 (H1.2 linker histone, cluster member)
- CPE (carboxypeptidase E)
- AQP9 (aquaporin 9)
- ATP2A3 (ATPase sarcoplasmic/endoplasmic reticulum Ca2+ transporting 3)
- ESR1 (estrogen receptor 1)
- SCD (stearoyl-CoA desaturase)
- CETN2 (centrin 2)
- GUCY1B1 (guanylate cyclase 1 soluble subunit beta 1)
- DST (dystonin)
- STXBP6 (syntaxin binding protein 6)
- RBP4 (retinol binding protein 4)
- TM7SF2 (transmembrane 7 superfamily member 2)
- FRY (FRY microtubule binding protein)
- TPP1 (tripeptidyl peptidase 1)
- GSAP (gamma-secretase activating protein)
- PRKAR2B (protein kinase cAMP-dependent type II regulatory subunit beta)
- FPR1 (formyl peptide receptor 1)
- MDFIC (MyoD family inhibitor domain containing)
- FCER1G (Fc epsilon receptor Ig)
- TREM1 (triggering receptor expressed on myeloid cells 1)
- TGOLN2 (trans-golgi network protein 2)
- SDC2 (syndecan 2)
- TRA2A (transformer 2 alpha homolog)
- CPD (carboxypeptidase D)
- GPNMB (glycoprotein nmb)
- SMYD3 (SET and MYND domain containing 3)
- ATP2B1 (ATPase plasma membrane Ca2+ transporting 1)
- NREP (neuronal regeneration related protein)
- SERPINA1 (serpin family A member 1)
- PLVAP (plasmalemma vesicle associated protein)
- ITM2A (integral membrane protein 2A)
- ENPP2 (ectonucleotide pyrophosphatase/phosphodiesterase 2)
- C5AR1 (complement C5a receptor 1)
- NR4A2 (nuclear receptor subfamily 4 group A member 2)
- RELB (RELB proto-oncogene, NF-kB subunit)
- SELENOP (selenoprotein P)
- XIST (X inactive specific transcript)
- KCNMA1 (potassium calcium-activated channel subfamily M alpha 1)
- RAMP1 (receptor activity modifying protein 1)
- STC1 (stanniocalcin 1)
- SCARB2 (scavenger receptor class B member 2)
- SRPRA (SRP receptor subunit alpha)
- SLC16A7 (solute carrier family 16 member 7)
- LST1 (leukocyte specific transcript 1)
- F13A1 (coagulation factor XIII A chain)
- CCL20 (C-C motif chemokine ligand 20)
- TYROBP (transmembrane immune signaling adaptor TYROBP)
- MXRA7 (matrix remodeling associated 7)
- CTSS (cathepsin S)
- BCL2A1 (BCL2 related protein A1)
- CHI3L1 (chitinase 3 like 1)
- PGGHG (protein-glucosylgalactosylhydroxylysine glucosidase)
- GOLGA8B (golgin A8 family member B)
- TSPAN13 (tetraspanin 13)
- TSPAN7 (tetraspanin 7)
- COL11A1 (collagen type XI alpha 1 chain)
- EGR1 (early growth response 1)
- ERBB4 (erb-b2 receptor tyrosine kinase 4)
- TMEM14B (transmembrane protein 14B)
- GAA (alpha glucosidase)
- GPRASP1 (G protein-coupled receptor associated sorting protein 1)
- STK38L (serine/threonine kinase 38 like)
- ANKRD36B (ankyrin repeat domain 36B)
- PPBP (pro-platelet basic protein)
- HLA-DRA (major histocompatibility complex, class II, DR alpha)
- ALG13 (ALG13 UDP-N-acetylglucosaminyltransferase subunit)
- CCN2 (cellular communication network factor 2)
- TMEM259 (transmembrane protein 259)
- ECHDC2 (enoyl-CoA hydratase domain containing 2)
- PLEKHB1 (pleckstrin homology domain containing B1)
- GPM6A (glycoprotein M6A)
- GUSBP3 (GUSB pseudogene 3)
- LAPTM5 (lysosomal protein transmembrane 5)
- TGFB1 (transforming growth factor beta 1)
- REEP5 (receptor accessory protein 5)
- MXRA5 (matrix remodeling associated 5)
- MLLT11 (MLLT11 transcription factor 7 cofactor)
- CTTN (cortactin)
- PSPH (phosphoserine phosphatase)
- PECAM1 (platelet and endothelial cell adhesion molecule 1)
- ENO2 (enolase 2)
- SCG5 (secretogranin V)
- G0S2 (G0/G1 switch 2)
- CYP51A1 (cytochrome P450 family 51 subfamily A member 1)
- SAMSN1 (SAM domain, SH3 domain and nuclear localization signals 1)
- NDFIP1 (Nedd4 family interacting protein 1)
- THBS4 (thrombospondin 4)
- IDS (iduronate 2-sulfatase)
- LYN (LYN proto-oncogene, Src family tyrosine kinase)
- DUSP2 (dual specificity phosphatase 2)
- THY1 (Thy-1 cell surface antigen)
- TIMP3 (TIMP metallopeptidase inhibitor 3)

Down-regulated or lower (118):
LASP1, CCNA2, RNF114, CDC20, TP53, NUSAP1, CDKN1B, RNPS1, ATG3, COTL1, CLTA, GATA3, PSMD11, S100A7, LPAR1, AURKA, TUBB4B, HMOX1, FZD7, PUM1, RARRES1, RACGAP1, WDR82, IGFBP4, MELK,
NOTCH2, ADGRG2, CALM1, PCNA, FHL2, LIMA1, SPTBN1, ARL6IP1, MAFF, LBR, PLA2G4A, PSCA, ADGRG6, ARHGAP29, CSE1L, PLK1, H2AX, CDK19, TUBB3, GNA11, MALT1, HSPA1A, HOXC6, VCP, YWHAB,
APOBEC3B, HSPA8, PDLIM2, CD24, KRT23, SIX2, SFN, CAB39, NR2F6, UBE2C, ARNT2, KIF20A, MMP7, U2AF1, BASP1, AKR1B10, TIPARP, NET1, RAE1, CDH1, KRT15, YWHAE, TFAP2C, MSMB, WEE1,
CYP1B1, SCAND1, FOXO3, AHNAK, PLPP3, CCNB2, NEK2, TXNRD1, CRYBG1, PSMB7, SOX9, CKS2, TXLNA, USP22, NMI, UBE2I, ZFP36L2, UBE2S, OPN3, EIF6, GLDC, B4GALT5, KAZN, GPX2, GNAQ,
CENPF, TOP2A, NUP62, FGFR2, DNAJB1, TPX2, GAL, CBR3, TPD52L1, VAPB, TBL1XR1, BLCAP, ASPM, HSPH1, CDC25B, CENPA, NUCKS1, ATMIN

Set: LJP006 BT20 24H-BMS-387032-3.33
